Organism: Homo sapiens
Source: Harmonizome dataset Tahoe Therapeutics Tahoe 100M Perturbation Atlas
Set type: drug perturbation
Association: gene-drug perturbation associations by differential expression of gene following drug perturbation
Measurement: gene expression by RNA-seq

Increased expression (100):
VCL, UBC, SUPT5H, AHNAK, KCNMA1, RPS27A, ASPH, MCL1, THSD4, INTS6, ACTN4, JUN, SLC35F3, EEF2, PTK2, VIM, SAMD4B, SMYD3, KCNQ5, DSCAM, CTNNA1, SCD, IMMP2L, VMP1, SFPQ,
PITPNC1, NUP98, ZSWIM6, DOCK1, ARB2A, ENO1, EIF4A2, CARD18, ASNS, DST, LPP, AGAP1, CTNND1, ZNF644, ARL6IP1, FHL2, MYO1E, SDK1, EXOC4, RNF220, ZBTB20, ARID1B, CDC42BPA, NPAS2, LOC112694756,
APP, OGA, TRIM66, MARS1, DOCK5, EIF4G3, ASAP1, FUS, FBXL17, SATB2, MTHFD1L, SPRED2, HSP90AB1, NCOA7, ZNF780B, ARIH1, MAP3K10, EGR1, SIK3, AHNAK2, ZFAND3, VPS13B, WSB1, EXT1, CSNK1A1,
CAPZB, SLC7A11, JMJD1C, DNAJC5, WDR27, TNRC18, IGF1R, SPIDR, GNB1, ATM, KLF7, PPP6R3, UBR4, SLC4A7, TRIP12, TBL1XR1, RABGEF1, CDK13, HSPA9, TM4SF1, USP34, EXOC6B, PUM1, FLNB, FLNA

Decreased expression (100):
RPS16, AKAP12, SERPINE1, HSP90B1, GAPDH, PTMA, FBL, UACA, RPL35A, RPLP2, FTL, GOLGA4, RPS2, RPLP1, ERRFI1, ERO1A, RPS6, PDIA3, KTN1, HSPA5, SFTPA2, PFN1, CENPF, P4HB, SPAG9,
YBX1, MATR3, B2M, FOSL1, RPS5, ZCCHC7, MKI67, PTP4A2, LGALS1, TAX1BP1, RPS19, BIRC6, DSTN, S100A6, MT2A, TRIO, TXNRD1, KPNB1, TAF1D, HSPG2, ZFP36, UGCG, HMGA1, RPS13, CTSD,
EIF2AK1, ICAM1, AFAP1, RB1CC1, MSN, IBTK, FTH1, EIF1, RPL12, SEC24A, EEF1A1, SPINT2, SEC63, RPS23, PKM, SRP54, RRBP1, WASF2, NOP58, CDCP1, PABPC1, TMEM165, SPIRE1, TMEM123, TMSB10,
SNX14, PDIA6, GNA12, RPL36, NFIX, RPL32, TPD52, SPATS2L, RPL11, SMG1, RNASE1, RPL8, NAMPT, EIF3K, MTDH, HYOU1, LGALS3, CD109, RPLP0, RBM3, RPL21, EPRS1, GARS1, ATP13A3, DEK

Set: Ropivacaine (hydrochloride monohydrate)_PANC-1
Ropivacaine (hydrochloride monohydrate) perturbation in PANC-1 cell line (Tahoe Therapeutics)
